# GRIK1

Organism: Homo sapiens
Source: Harmonizome dataset LINCS L1000 CMAP CRISPR Knockout Consensus Signatures
Set type: gene perturbation
Association: gene-gene associations by differential expression of gene A following perturbation of gene B
Measurement: gene expression by L1000 assay

glutamate receptor, ionotropic, kainate 1. Glutamate receptors are the predominant excitatory neurotransmitter receptors in the mammalian brain and are activated in a variety of normal neurophysiologic processes. This gene product belongs to the kainate family of glutamate receptors, which are composed of four subunits and function as ligand-activated ion channels. The subunit encoded by this gene is subject to RNA editing (CAG->CGG; Q->R) within the second transmembrane domain, which is thought to alter the properties of ion flow. Alternative splicing, resulting in transcript variants encoding different isoforms, has been noted for this gene. [provided by RefSeq, Jul 2008] (NCBI Entrez Gene Database, 2897)

Increased expression (250):
LTF, TFF1, RGS10, CCL5, CHP1, BCL2A1, WFDC2, FXYD3, BEX1, SLC1A1, SPRED2, TIMM9, MMP9, MOXD1, HSPB1, GALNT12, GSTO1, CDH3, SYT1, ESR1, SLC15A2, IL2RG, ENPP2, STEAP1, HLA-DMB,
RAB25, CARMIL1, CXCL10, PLK1, S100A8, EPCAM, BCL11B, HPGD, CXCL9, TNFSF10, CD14, S100A9, ALOX5AP, TSPAN13, KRT15, STAP2, RMND1, PITPNC1, ADAT1, CTSS, PLAUR, MAL, CSTA, EGR2, RETREG1,
EMX2, HOXB7, NUP37, DPH5, CA12, CD3D, PLP1, MBD2, CLDN8, CD52, ALDH5A1, DHTKD1, CEACAM1, PBK, ATP6V1D, TACSTD2, PRAME, SNAP25, C1orf54, SLC26A3, PRKCQ, EGR3, CIAO3, CD27, SCNN1A,
GDI2, LETMD1, FUCA1, ESRP1, SMAGP, EDN3, VAMP5, MSMB, RBMX, COX4I1, RSL1D1, ATP5MJ, ENO2, CAMK2N1, TCIM, MYO1C, GCH1, ETHE1, CXCL13, ATOX1, MREG, HMMR, ARHGEF3, CD2, HAPLN1,
HMGCS2, RPL36AL, DLEU1, ERGIC3, CCNG1, TRAPPC2L, FOXE1, ISG20, TPX2, CDCA4, VAPB, IGBP1, SELL, TFF3, PDE8B, AHCY, RAB27A, GYPC, C1QA, MGMT, LAMP3, DLGAP5, MRPL17, APOC1, SNHG32,
VTI1B, ETFB, UXT, PIGP, FPGS, ZNF267, DHRS3, SIVA1, BIRC5, EGR1, WWOX, BEX3, CYB5A, TARBP1, MRPS33, RPS5, OXTR, AQP9, GALNT7, TPGS2, IRS1, XPO7, TNFAIP8, CCK, PMP2,
PPP2R3C, SRGN, NQO1, PADI2, NDUFB5, ASF1B, CKS2, LTA4H, CLEC11A, RGCC, ACOX2, ATF3, RHOH, LUM, S100A12, MME, TSC22D1, MCTS1, VWA8, KIF18A, RGS4, CCNA2, TESC, CETN2, CA2,
RHOA, TNF, CFDP1, ANO1, CD93, THYN1, TMEM14B, PLCB1, CTSH, GPNMB, PSMG2, TARP, MRPS16, APOBEC3A, GMFG, TBC1D4, IFI30, NEBL, SCAMP1, CTSG, NPL, KLF5, ARL3, NME4, ACOT13,
ANAPC15, TNFAIP3, MMP12, HSPD1, CDK1, CFLAR, STAG3, PTTG1, IRF6, DKK4, ALG5, KARS1, GABARAPL2, MKI67, CH25H, GZMK, ERAP2, HAUS4, ATAD2, PSAP, MSRB2, ATP1A1, GAD1, CDCA3, SMAD2,
HMGA1, LMO3, LY96, QRSL1, CD53, MLPH, ARPC5, COX7A2L, MRPS28, RASGRP1, ATG5, CNN1, IFT52, CCNB1IP1, MYOF, MNDA, LIPT1, GIMAP5, PRMT1, LEF1, LTB, EIF2S2, CD59, RPL29, FOXG1

Decreased expression (249):
SLC38A1, JAG1, DEGS1, CADM1, RTN2, DHRS2, MN1, COMP, TGFBI, TIMM22, ELN, NOTCH1, TM4SF1, SNAI2, HMGN3, TAGLN, AMIGO2, NOTCH2NLA, ZMIZ1, TXLNA, GAS1, PMP22, MAP7, REG1A, SPATA20,
ASPN, MCOLN1, CD9, CHAC1, SFN, METRN, PLAGL1, PLXNB2, CLEC3B, ATP8B1, SQLE, LYN, ANK2, PPP1R3C, FST, SOWAHC, SMAD7, NPTX2, PDZK1IP1, ACKR3, COL4A5, HAUS2, LIMCH1, KCNS3, SUPV3L1,
OBSL1, HMGCS1, DPYSL2, FBXW12, CAVIN3, PDGFA, ZZEF1, HTRA1, CXCL14, ELAC2, AKR1B1, FRZB, LGR5, ENO3, SDC1, TOB1, GOLGA8H, LGALS1, GLS, CCL2, TGFBR3, ZNF91, CRISP3, H1-0, CFD,
ZNF160, TRIO, RNASE1, CHST15, S100A2, AGT, ARHGEF18, SIX2, ARHGAP29, NEAT1, REG3A, ANPEP, TAX1BP3, ADCY9, BMP4, MAPK8IP3, HOMER3, UGDH, LRP8, CILP, MCAM, SLC4A2, ASS1, GAS6, BICC1,
LRRC15, SNX7, ASNS, FSTL1, GPX3, SLC20A1, KIAA0930, EML3, ASPH, PTP4A3, ACADVL, PDGFD, SERPINI1, SEPTIN10, TPSAB1, ATP2A2, FADS1, SOX9, PDGFRA, ZBTB20, ALDH2, ANGPTL2, TUBA4A, NKTR, ISYNA1,
TARDBP, CREB3L2, PID1, BGN, ZNF721, NBPF10, NPIPA1, DAB2, ADARB1, CTBP2, MOK, NOTCH2, GFOD3P, REC8, EPHX1, MAF, WSB1, SCAF4, LGR4, TES, AKAP8L, AKR1C1, LDOC1, ENAH, NR2F1,
PTK2B, TSPO, CLCN4, CDKN1C, TNS3, AKR1C2, AGAP1, ACTA1, IRF7, DUSP7, KAZN, LMNA, ANKRD10, YTHDF1, PDLIM3, CGA, PLAAT3, XYLT1, NNMT, OGT, DOCK4, LTBP2, NAA40, JMJD1C, TRIB2,
PTPRD, PDGFRL, ADGRG6, NSMF, KANK1, BCAT2, PAEP, TSPAN12, CAPN1, ATP1B1, ZBTB18, PDLIM1, SLC2A6, SNRNP70, ARHGEF40, PLK2, LUC7L3, GSDME, SFRP4, LYPD3, DDX3X, TUT4, PHACTR2, CCNL2, PILRB,
PWWP3A, ITGA8, CASD1, HNRNPA2B1, RTN4, YBX3, RPRD2, FRY, ZNF512B, IL6R, COLEC12, HS2ST1, PIEZO1, DDAH1, COL14A1, SEPTIN2, SFXN3, DPY19L1, QKI, ST6GAL1, GATAD2A, GATM, SYNE1, PTN, VPS13C,
COL10A1, ALB, MFAP4, APOB, FSCN1, KRT6A, SIK1, SDC3, KLHL21, HIP1, COL4A6, GNG11, SNCA, SKIC2, MYL1, SMTN, PDGFRB, CPSF4, PKM, DNAJC12, ITGAV, AQP3, YTHDC2, MTCL1

Link: https://ncbi.nlm.nih.gov/gene/2897
